Organism: Homo sapiens
Source: Harmonizome dataset CMAP Signatures of Differentially Expressed Genes for Small Molecules
Set type: small molecule perturbation
Association: gene-small molecule associations by differential expression of gene following small molecule perturbation
Measurement: gene expression by microarray

Increased expression (99):
ACYP1, ADAMTS9, ADGRL1, ADH7, ALDH3B2, ALDH7A1, AMACR, ANGPTL2, APC, B3GALT4, BMERB1, BTF3P11, C8A, CARD14, CCNP, CCPG1, CDKN2A, CFLAR, CHST5, CLPS, CLUL1, COL14A1, COL5A2, COL6A1, CPA1,
CTDSPL, DYRK1B, ELMO2, ENO3, ERAP1, FER, FGF4, FOXN3, GIT1, GLB1L, GNL3LP1, GRIP2, HAPLN1, HDAC9, HECW1, HGD, HHAT, HIVEP3, HP1BP3, IKBKB, INO80B, INPP5B, ITPR1, JADE2, KDM8,
KLF6, LAIR1, LIMCH1, LINC00597, LMF1, LRP6, MAPK13, MFAP5, MMP16, MT4, MTA1, N4BP3, NELL2, NR0B1, NR6A1, OMD, PARVB, PENK, PKLR, PRKAR1B, PRKAR2A, PRKCE, PVT1, RAD51, RCBTB2,
RECQL5, RNF5, RPL35A, RPS4Y1, RPS6KA2, RRN3P1, RYR1, SBNO2, SC5D, SCN10A, SIRAL2, SIX1, SPEF1, SPRYD7, TFF2, TMBIM1, TMEM212, TRIO, TSGA10, VEGFA, WSCD1, ZFTRAF1, ZNF286A, ZNF324

Decreased expression (99):
ABHD14A ACYP2 ADTRP ALKBH4 ARFRP1 B3GNT4 BAHD1 BPGM CALCOCO1 CCDC170 CCNJ CDK20 CENPO CEP72 CEP97 CHML COL9A2 CPSF4 CPSF7 CWF19L1 DFFB DSCAM DUSP2 ERI3 ERN2
EXOC5 F2R FBRS FBXO31 FLVCR2 FMO4 GID4 GLI3 HOXC10 IL17RA IL2 IMPACT IMPDH1 KCNK15 KREMEN2 KYAT1 LOC100286895 LOC390998 LRP5L MACROH2A2 MAP3K6 MRPL41 MTCL1 MTERF4 NDUFAF7
NIPAL2 NOCT PELI1 PGPEP1 PHLDA3 PLEKHO1 PLEKHO2 PPP1R13B PROCR PTDSS2 PTPN9 RANGRF RASA2 RASSF1 RFTN1 RNF19A RNF25 RPAP2 RPS6KA4 RWDD3 SAMHD1 SCMH1 SEC61A2 SLC17A5 SLC22A4
SLC27A6 SLC29A3 SLC4A2 SOX3 SSR3 SUOX TAP1 TIMM17B TMEM53 TRABD TRAIP TRIM36 TRMT2A TTC33 TUBA3C USB1 USP27X XAB2 YEATS2 YJU2 ZNF212 ZNF250 ZNF668 ZNF747

Gene list: indometacin-5468
